Gene set: mesalazine-6162
Species: Homo sapiens
Database: Harmonizome dataset CMAP Signatures of Differentially Expressed Genes for Small Molecules
Set type: small molecule perturbation
Association: gene-small molecule associations by differential expression of gene following small molecule perturbation
Measurement: gene expression by microarray

Increased expression (100):
- NIPAL2 (NIPA like domain containing 2)
- CDC42BPA (CDC42 binding protein kinase alpha)
- BRS3 (bombesin receptor subtype 3)
- EPX (eosinophil peroxidase)
- CLSTN2 (calsyntenin 2)
- TMCC1 (transmembrane and coiled-coil domain family 1)
- IL12A (interleukin 12A)
- ELL2 (elongation factor for RNA polymerase II 2)
- ALK (ALK receptor tyrosine kinase)
- APOL1 (apolipoprotein L1)
- SLC2A8 (solute carrier family 2 member 8)
- IDS (iduronate 2-sulfatase)
- ING4 (inhibitor of growth family member 4)
- GATA2 (GATA binding protein 2)
- NINL (ninein like)
- PKP3 (plakophilin 3)
- CSHL1 (chorionic somatomammotropin hormone like 1)
- HYAL1 (hyaluronidase 1)
- ENTPD5 (ectonucleoside triphosphate diphosphohydrolase 5)
- CLTA (clathrin light chain A)
- RET (ret proto-oncogene)
- DICER1 (dicer 1, ribonuclease III)
- GDF2 (growth differentiation factor 2)
- LYZL6 (lysozyme like 6)
- SYNJ2 (synaptojanin 2)
- TCP10L3 (t-complex 10 like 3 (pseudogene))
- EHD3 (EH domain containing 3)
- PGLYRP4 (peptidoglycan recognition protein 4)
- HOXB6 (homeobox B6)
- GPC1 (glypican 1)
- SLCO1C1 (solute carrier organic anion transporter family member 1C1)
- CAMKV (CaM kinase like vesicle associated)
- NRCAM (neuronal cell adhesion molecule)
- SPTAN1 (spectrin alpha, non-erythrocytic 1)
- CHRNB2 (cholinergic receptor nicotinic beta 2 subunit)
- GAN (gigaxonin)
- HAMP (hepcidin antimicrobial peptide)
- NF2 (NF2, moesin-ezrin-radixin like (MERLIN) tumor suppressor)
- SLC25A30 (solute carrier family 25 member 30)
- ETNK2 (ethanolamine kinase 2)
- SLCO1B1 (solute carrier organic anion transporter family member 1B1)
- HPGDS (hematopoietic prostaglandin D synthase)
- BANK1 (B cell scaffold protein with ankyrin repeats 1)
- CLEC4M (C-type lectin domain family 4 member M)
- BPIFA1 (BPI fold containing family A member 1)
- CNOT4 (CCR4-NOT transcription complex subunit 4)
- OTUB1 (OTU deubiquitinase, ubiquitin aldehyde binding 1)
- FGF17 (fibroblast growth factor 17)
- CYRIB (CYFIP related Rac1 interactor B)
- KRT1 (keratin 1)
- SLC35A2 (solute carrier family 35 member A2)
- TM4SF5 (transmembrane 4 L six family member 5)
- ZAP70 (zeta chain of T cell receptor associated protein kinase 70)
- LOC440895 (two pore channel 3 pseudogene)
- MAP2K7 (mitogen-activated protein kinase kinase 7)
- BAZ2A (bromodomain adjacent to zinc finger domain 2A)
- HFE (homeostatic iron regulator)
- NPFF (neuropeptide FF-amide peptide precursor)
- ADTRP (androgen dependent TFPI regulating protein)
- FAIM2 (Fas apoptotic inhibitory molecule 2)
- GULP1 (GULP PTB domain containing engulfment adaptor 1)
- KIF5C (kinesin family member 5C)
- A4GNT (alpha-1,4-N-acetylglucosaminyltransferase)
- PLXNB2 (plexin B2)
- SLC12A4 (solute carrier family 12 member 4)
- GPR137 (G protein-coupled receptor 137)
- RAB6A (RAB6A, member RAS oncogene family)
- FBXO31 (F-box protein 31)
- CAMK4 (calcium/calmodulin dependent protein kinase IV)
- COL5A2 (collagen type V alpha 2 chain)
- CLEC3B (C-type lectin domain family 3 member B)
- FRMD4A (FERM domain containing 4A)
- MIR9-1HG (MIR9-1 host gene)
- DNAJA4 (DnaJ heat shock protein family (Hsp40) member A4)
- WNT16 (Wnt family member 16)
- SPTLC3 (serine palmitoyltransferase long chain base subunit 3)
- DNAJC16 (DnaJ heat shock protein family (Hsp40) member C16)
- ERBB3 (erb-b2 receptor tyrosine kinase 3)
- NDST3 (N-deacetylase and N-sulfotransferase 3)
- PARM1 (prostate androgen-regulated mucin-like protein 1)
- PCSK1N (proprotein convertase subtilisin/kexin type 1 inhibitor)
- CD6 (CD6 molecule)
- POFUT2 (protein O-fucosyltransferase 2)
- IGHA1 (immunoglobulin heavy constant alpha 1)
- KIF2A (kinesin family member 2A)
- KIR2DL3 (killer cell immunoglobulin like receptor, two Ig domains and long cytoplasmic tail 3)
- MS4A1 (membrane spanning 4-domains A1)
- WWTR1 (WW domain containing transcription regulator 1)
- GRIK1 (glutamate ionotropic receptor kainate type subunit 1)
- COL14A1 (collagen type XIV alpha 1 chain)
- SLC68A1 (solute carrier family 68 member 1)
- NAALAD2 (N-acetylated alpha-linked acidic dipeptidase 2)
- SWAP70 (switching B cell complex subunit SWAP70)
- HLA-DOA (major histocompatibility complex, class II, DO alpha)
- CD1E (CD1e molecule)
- CPT1A (carnitine palmitoyltransferase 1A)
- TTC12 (tetratricopeptide repeat domain 12)
- GLYAT (glycine-N-acyltransferase)
- TNXB (tenascin XB)
- PACS1 (phosphofurin acidic cluster sorting protein 1)

Decreased expression (97):
- ACTR8 (actin related protein 8)
- AGPAT3 (1-acylglycerol-3-phosphate O-acyltransferase 3)
- AMBRA1 (autophagy and beclin 1 regulator 1)
- ATP10D (ATPase phospholipid transporting 10D (putative))
- BBS7 (Bardet-Biedl syndrome 7)
- BICRA (BRD4 interacting chromatin remodeling complex associated protein)
- BIK (BCL2 interacting killer)
- BMI1 (BMI1 proto-oncogene, polycomb ring finger)
- CAPN7 (calpain 7)
- CCDC91 (coiled-coil domain containing 91)
- CD70 (CD70 molecule)
- CDIP1 (cell death inducing p53 target 1)
- CENPT (centromere protein T)
- CNR2 (cannabinoid receptor 2)
- CRNKL1 (crooked neck pre-mRNA splicing factor 1)
- DEPTOR (DEP domain containing MTOR interacting protein)
- DGKE (diacylglycerol kinase epsilon)
- DNMBP (dynamin binding protein)
- DOCK4 (dedicator of cytokinesis 4)
- EPHX1 (epoxide hydrolase 1)
- ERCC8 (ERCC excision repair 8, CSA ubiquitin ligase complex subunit)
- ERMAP (erythroblast membrane associated protein (Scianna blood group))
- ERN2 (endoplasmic reticulum to nucleus signaling 2)
- ERO1B (endoplasmic reticulum oxidoreductase 1 beta)
- FADD (Fas associated via death domain)
- FHIT (fragile histidine triad diadenosine triphosphatase)
- FUT8 (fucosyltransferase 8)
- GMEB1 (glucocorticoid modulatory element binding protein 1)
- GUSBP3 (GUSB pseudogene 3)
- H2AC14 (H2A clustered histone 14)
- HAGH (hydroxyacylglutathione hydrolase)
- HTT (huntingtin)
- ICAM4 (intercellular adhesion molecule 4 (Landsteiner-Wiener blood group))
- IFIT2 (interferon induced protein with tetratricopeptide repeats 2)
- IFNAR1 (interferon alpha and beta receptor subunit 1)
- IKZF5 (IKAROS family zinc finger 5)
- IQGAP2 (IQ motif containing GTPase activating protein 2)
- KPNA4 (karyopherin subunit alpha 4)
- L2HGDH (L-2-hydroxyglutarate dehydrogenase)
- LDAF1 (lipid droplet assembly factor 1)
- LPAR6 (lysophosphatidic acid receptor 6)
- LZTR1 (leucine zipper like post translational regulator 1)
- MACF1 (microtubule actin crosslinking factor 1)
- MAP3K8 (mitogen-activated protein kinase kinase kinase 8)
- MAPK3 (mitogen-activated protein kinase 3)
- MED15 (mediator complex subunit 15)
- METRN (meteorin, glial cell differentiation regulator)
- MINDY3 (MINDY lysine 48 deubiquitinase 3)
- MOCOS (molybdenum cofactor sulfurase)
- MTHFD2L (methylenetetrahydrofolate dehydrogenase (NADP+ dependent) 2 like)
- NAA40 (N-alpha-acetyltransferase 40, NatD catalytic subunit)
- NCALD (neurocalcin delta)
- NLRX1 (NLR family member X1)
- NPIPB3 (nuclear pore complex interacting protein family member B3)
- NRAS (NRAS proto-oncogene, GTPase)
- PARG (poly(ADP-ribose) glycohydrolase)
- PCTP (phosphatidylcholine transfer protein)
- PDZD7 (PDZ domain containing 7)
- PIGG (phosphatidylinositol glycan anchor biosynthesis class G (EMM blood group))
- PIP4K2C (phosphatidylinositol-5-phosphate 4-kinase type 2 gamma)
- PLEKHM2 (pleckstrin homology and RUN domain containing M2)
- QTRT1 (queuine tRNA-ribosyltransferase catalytic subunit 1)
- RASSF1 (Ras association domain family member 1)
- RELB (RELB proto-oncogene, NF-kB subunit)
- RHBDF1 (rhomboid 5 homolog 1)
- RHOBTB2 (Rho related BTB domain containing 2)
- RPL13P5 (ribosomal protein L13 pseudogene 5)
- RPP25 (ribonuclease P/MRP subunit p25)
- RUSC2 (RUN and SH3 domain containing 2)
- SAMD9 (sterile alpha motif domain containing 9)
- SATB1 (SATB homeobox 1)
- SH3TC1 (SH3 domain and tetratricopeptide repeats 1)
- SIAH2 (siah E3 ubiquitin protein ligase 2)
- SIGIRR (single Ig and TIR domain containing)
- SNORA21 (small nucleolar RNA, H/ACA box 21)
- ST3GAL5 (ST3 beta-galactoside alpha-2,3-sialyltransferase 5)
- STK16 (serine/threonine kinase 16)
- TBCCD1 (TBCC domain containing 1)
- TEC (tec protein tyrosine kinase)
- TICAM1 (TIR domain containing adaptor molecule 1)
- TMEM156 (transmembrane protein 156)
- TMEM209 (transmembrane protein 209)
- TMEM242 (transmembrane protein 242)
- TMEM260 (transmembrane protein 260)
- TOLLIP (toll interacting protein)
- UPB1 (beta-ureidopropionase 1)
- URB2 (URB2 ribosome biogenesis homolog)
- YY2 (YY2 transcription factor)
- ZBTB44 (zinc finger and BTB domain containing 44)
- ZCCHC2 (zinc finger CCHC-type containing 2)
- ZNF248 (zinc finger protein 248)
- ZNF273 (zinc finger protein 273)
- ZNF345 (zinc finger protein 345)
- ZNF354A (zinc finger protein 354A)
- ZNF529 (zinc finger protein 529)
- ZNF573 (zinc finger protein 573)
- ZNF804A (zinc finger protein 804A)
